CRCGN015_MCF10A_48H:P07
Homo sapiens, Harmonizome dataset Carcinogenome Chemical Perturbation Carcinogenicity Signatures

4-aminodiphenyl 100.07 um perturbation at 48 h in MCF10A (Carcinogenome)

Set type: small molecule perturbation
Association: gene-small molecule perturbation associations by differential expression of gene following small molecule perturbation
Measurement: gene expression by L1000 assay

Increased expression (2):
ABCB6, TLK2

Decreased expression (5):
DERA HEATR1 PTCRA PLEKHO2 NUP155
